AB-32-WM54_0.01uM
Homo sapiens, Harmonizome dataset NIBR DRUG-seq U2OS MoA Box Gene Expression Profiles

Dose=0.01uM, Tretinoin, Retinoid RORbeta Ligands targeting RARA, RORB, RXRG (Novartis, 444795)

Link: https://pubchem.ncbi.nlm.nih.gov/compound/444795
Set type: drug perturbation
Association: gene-drug perturbation associations by differential expression of gene following drug perturbation
Measurement: gene expression by RNA-seq

Increased expression (4):
- RPS29 (ribosomal protein S29)
- RPL37 (ribosomal protein L37)
- ATP5MC3 (ATP synthase membrane subunit c locus 3)
- RPL35 (ribosomal protein L35)
